Pregnancies Intrauterine Iugr Pe GSE114691 2
Homo sapiens, Enrichr library RNAseq Automatic GEO Signatures Human

Study: GSE114691
Set type: genes differentially expressed between conditions of a GEO RNA-seq study

Up-regulated or higher (250):
ABC13-48559800H2.1, AC005077.14, ACKR2, AFDN, ALKBH5, ALPK3, ANKRD24, ANXA4, AP3S1, AQP1, ARHGAP45, ARHGEF4, BASP1, BCL2L11, BCL6, BTD, BTNL9, BZW2, C10orf90, C12orf75, C1QTNF6, C8orf58, CA4, CALM1, CCDC183,
CCR7, CD63, CDA, CDK19, CDO1, CEACAM19, CFAP263, CIMAP3, CLDN6, CLDN9, CLIC3, CLINT1, CLTB, COG3, COL17A1, CORO2A, CP, CRH, CRIP2, CRKL, CSNK2A2, CST6, CTD-2311M21.2, CYP11A1, CYP8B1,
DCC, DDR1, DGKZ, DIO2, DNM2, DPY19L2P2, DSCR4, DSP, EAF1, EBI3, EDEM2, EFHD1, EFNB1, EIF4H, ENG, EPHA1, ERGIC1, ERLN, ERO1A, EZR, FAM120A, FAM120AOS, FAM168B, FBXL16, FBXO22,
FCRLB, FKBP2, FKBP8, FLNB, FLT1, FOXJ3, FSTL3, GABRP, GALE, GALNT2, GASK1A, GATA3, GBA1, GBA1LP, GFOD2, GLIS3, GLRX, GPIHBP1, GPR157, GPT2, GRHL1, GSE1, H1-0, HACL2, HEXB,
HILPDA, HK2, HMGB3, HMGN3, HTRA1, HTRA4, IDS, IFNLR1, IL1RAP, INHA, INHBA, IPMK, IQGAP1, ISLR2, ITGA5, ITPRID2, KIF17, KMT2E, KRT19, KYAT1, LEP, LIMCH1, LIMD1, LIMK1, LRRC1,
LTBP1, LYN, MAPK13, MAST4, MBD2, MED9, MFAP5, MICAL3, MID1, MIF, MNMIP1, MOB3A, MTSS2, MTX1, MYO7B, MYOF, N4BP3, NBPF13P, NCSTN, NDRG1, NECTIN4, NEK11, NEURL1, NLRP2, NMUR1,
NRIP1, NTF4, NTRK2, OCRL, OXGR1, P2RY2, P4HA1, PAPPA2, PDCD6, PDZD7, PHYHIP, PIK3AP1, PIK3CB, PKP2, PLAAT3, PLBD1, PLEC, PLIN2, PNCK, PPIL2, PPP1R1C, PRKCH, PROCR, PRRG1, PRSS27,
PSG11, QPCT, RAB25, RASSF7, RASSF8, RDH13, RFK, RNF223, RP11-544M22.13, RP11-548H18.2, S100A6, SASH1, SCARB1, SDC4, SERPINB9, SERTAD2, SFXN3, SH3BP5, SH3PXD2A, SHANK2, SIGLEC6, SIPA1L1, SLC11A2, SLC16A3, SLC35F2,
SLC60A2, SLC6A8, SLCO2A1, SMARCA1, SMG8, SMIM5, SNX10, SNX9, SPAG4, SPATA9, SPDYE11, SPDYE8, SPDYE9, SREBF1, SRSF5, ST8SIA6, SYDE1, TAPBP, TBC1D26, TBC1D28, TECR, TENM4, TET3, TFPI, TGFB1,
TIPE1, TMED3, TMEM179B, TMEM184A, TMEM59, TPBG, TRIM24, TRIM58, TTYH1, TUBA4A, UBE2Q2, UGT2B7, UPK2, VTCN1, VWCE, WDR86, YJU2, YPEL4, ZC3H6, ZCCHC2, ZMYND8, ZNF528, ZNF761, ZNF765, ZSWIM4

Down-regulated or lower (250):
ZNF25, SYK, CADM3, SYTL5, LPAR5, MTSS1, CARD16, CCDC102B, SERPINF1, SLC1A1, SMYD2, TLR7, MYC, BICC1, LRP3, IL12RB2, SCN9A, PDPN, AKIP1, HSD17B2, CDC42BPA, EPB41L2, AIF1, RASL10B, GJA1,
F13A1, EGFL6, TRPC6, FCER1G, HNMT, SLAMF1, MSRB3, SCN1B, CCDC149, ADAP2, DLG2, C3AR1, SPRED1, CPQ, CD28, SYT6, HBEGF, FGF10, WNT2, RCSD1, CALHM5, BMP6, FOXRED2, DDR2, CSF1,
RFLNB, FOLR2, CTSC, RS1, LRRC28, SELE, APLN, IDO1, GNA14, PKD2, ELOVL2, CASP1, MEIS1, TNFRSF11A, GPR85, HCK, PPM1K, IDH1, GNG2, PLEK, ADRB1, ZSWIM7, CALHM4, PFKFB2, IFI16,
NFATC2, TGFBR2, LAMC1, SASH3, PLCB2, VAV1, WAS, GPCPD1, RTL5, RAP1GDS1, UNC5C, SELENOP, SLC9A9, SNX18, NCKAP1L, SNX20, SIGLEC1, PROM1, CCDC85A, TERF1, HPGDS, SNCAIP, HEMK2, CD4, SLC16A10,
MRC1, GUCY1B1, STK17B, LRP12, FPR2, PRKG1, XKR8, CYTH4, ATP8B4, CRYBB1, MAP3K3, GATM, OLFML3, TMEM176B, RGS2, MNDA, RANBP17, EMB, PBX3, CALM2, GRIN2C, ZNF542P, LCP2, SH3BGRL, LURAP1L,
DDX5, SLC8A1, RAB3IL1, LARGE1, ARHGAP9, PTPN9, GASK1B, CFL2, UACA, HCST, FPR1, FAM20A, MAF, RYR1, TRAK2, CD33, NR2F1, DPYSL3, SGCB, MKNK1, PMAIP1, EXD2, SPRY2, LAMA2, KCNQ1,
FRMD4B, ITPR1, CORO1A, ST6GAL1, PMP22, CBX4, GSR, MAT2A, FUT4, TGIF2, SH2B3, KCNJ5, DOK3, PRRX1, TSPAN33, HOXB9, MARCHF1, FAM120C, GGTA1P, SRPX, SLIT2, RALYL, WLS, TFAP2B, UIMC1,
IKZF1, TSPAN12, KLHL42, MATN2, BTG3, PI4K2A, STXBP6, BCL7A, NUDT16, PC, A2M, STARD3NL, PSTPIP1, NSMAF, VANGL2, LYVE1, UST, PRPS2, FGF13, PARM1, CD200R1, HAAO, MCTP1, BHLHE41, VSIG4,
LAIR1, ZNF641, OGG1, AP3M2, PIK3CD, DOCK2, TMT1B, ENY2, SAMSN1, TLE4, TP53INP2, ITIH3, TMSB4X, STRADA, MACROH2A2, DNAJB4, FILIP1L, ERC2, CNRIP1, BMP4, CAT, B3GNT2, BIN1, PIK3CG, GNA15,
TMEM86A, PLTP, CYBB, CMKLR1, LST1, ZNF512, SPRY1, GPR34, SMURF2, TIPE2, ITGAM, CALML4, MCTP2, KL, RETREG1, ARHGAP33, SLC35D1, SCUBE2, GPSM3, RUBCNL, KLF12, PHLPP2, TRPM2, SLC12A7, LRRC4
